butacaine
Homo sapiens, Harmonizome dataset LINCS L1000 CMAP Chemical Perturbation Consensus Signatures

Set type: small molecule perturbation
Association: gene-small molecule associations by differential expression of gene following small molecule perturbation
Measurement: gene expression by L1000 assay

Increased expression (8):
- CASP10 (caspase 10)
- NR3C1 (nuclear receptor subfamily 3 group C member 1)
- AMZ2 (archaelysin family metallopeptidase 2)
- ST8SIA1 (ST8 alpha-N-acetyl-neuraminide alpha-2,8-sialyltransferase 1)
- SIRT3 (sirtuin 3)
- ZNF34 (zinc finger protein 34)
- STXBP1 (syntaxin binding protein 1)
- DZIP3 (DAZ interacting zinc finger protein 3)

Decreased expression (6):
EPHB2 VPREB3 DFFA BID AHDC1 KCNJ9
